CPC008 PC3 24H-ncgc00180994-01-10.0
Homo sapiens, Enrichr library LINCS L1000 Chem Pert

Set type: genes differentially expressed after treatment with a drug or compound
Resource: https://clue.io/

Up-regulated or higher (73):
VAV3, ARPP19, CORT, ABCC3, CCHCR1, DSCR4, ASXL2, GNAS, BAZ2A, RPP38, HLTF, ATP2B1, NAXD, EBAG9, ASPH, CASKIN2, PRB1, ARHGAP28, APBB2, HNRNPH3, ATF1, ASB4, CCDC25, HLF, IDH2,
DNASE1L1, GAS2, GHR, PTK2B, PRL, ANXA11, DSG2, MYO1F, CHRDL1, ADRA1A, LMF2, GNB5, ARFRP1, DTL, BLTP1, ACO2, CRADD, SZRD1, DPT, DPYD, BBIP1, APEH, ADH5, DNAI2, ANKRA2,
AP1M2, ABHD2, CD53, CEP135, ABL1, BBS4, AMZ2, APC2, BGN, GNAT1, ABCF3, DDX19A, HEBP1, BIK, CAPZA2, SLC5A6, ARHGAP22, CD55, GPR65, CACYBP, GNAI3, KBTBD11, DIPK2B

Down-regulated or lower (18):
ACAA2, BABAM2, CAPN10, CCDC30, COPZ1, DBI, EPHB1, FERMT2, HMBS, IMPG1, ITGB5, LDLRAP1, LPGAT1, NRP1, PRPF4, PTPRC, TAPBPL, TBC1D1
